Organism: Homo sapiens
Source: DSigDB
Evidence: expression signature from Connectivity Map microarrays

Up in MCF7 cells (2):
- CYP1A1 (cytochrome P450 family 1 subfamily A member 1)
- CYP1B1 (cytochrome P450 family 1 subfamily B member 1)

Down in PC3 cells (9):
- B3GALNT1 (beta-1,3-N-acetylgalactosaminyltransferase 1 (Globoside blood group))
- COX5B (cytochrome c oxidase subunit 5B)
- SNX2 (sorting nexin 2)
- ADK (adenosine kinase)
- SHCBP1 (SHC binding and spindle associated 1)
- RPS11 (ribosomal protein S11)
- EEF1D (eukaryotic translation elongation factor 1 delta)
- NUCKS1 (nuclear casein kinase and cyclin dependent kinase substrate 1)
- RPL14 (ribosomal protein L14)

Up in PC3 cells (12):
SLC16A1 ATM VEGFA YWHAE ITPR1 TRIB2 AK4 FKBP1A BHLHE40 LIMD1 PXN DDIT4

Compound: apomorphine
